Gene list: EMR1 knockdown 96h PC3
Species: Homo sapiens
Database: Enrichr library L1000 Kinase and GPCR Perturbations
Set type: genes differentially expressed after knockdown, knockout, mutation or overexpression of the named gene
Resource: https://clue.io/

Up-regulated or higher (300):
GAB1, RPLP2, GFRA2, GRM3, AVP, LGI2, FNTA, ELP6, CNPY3, TM4SF5, FER1L4, LOC100272228, GJA8, TLR6, MED9, ARHGEF1, TACR1, RPL10A, CYP46A1, MVP, CDKN1A, SH2D3A, TMEM238L, ADGRL3, CASP4,
SH3BP2, RGS7, PCDHGC3, KDM8, RAX, NUP58, YEATS2, SCO2, PRKAR1B, GRIN1, MINK1, GABRQ, ADGRF1, IFRD1, COL6A1, SLC13A4, EPCIP, STK17A, RNF114, ECE1, IL18BP, NAB2, ABCC10, YIPF3, GTPBP2,
FAM174B, GPR12, TTPAL, CYP4F2, MZF1, RABEP2, INO80B, SH3YL1, RFNG, HUWE1, BAZ2A, SECISBP2, GABRB3, GDF11, ZNF391, CBLIF, TNIP2, DLX2, EHD1, BCAS3, CCDC144A, RPS6KB2, ZNF335, SMR3B, ESR2,
TMEM87A, GPR4, CCDC87, GFI1, FAM13A, VEGFA, CTNNA3, CTNND1, DKFZP434A062, ABCA2, MGAT5, EPN1, POR, OTOF, STC1, KCNJ10, B3GALT5, KCNC1, GPR157, SLC10A2, TSR1, STRA6, DIABLO, GCNT1, ADAMTS7,
KHDC4, GDF9, PIGZ, CROCC, MAEA, APEX1, ARNT, LCAT, ZNF587, SCNN1B, LINC01711, ACTG1, C2orf42, ECHDC3, PADI2, LYN, ZNF586, EDN3, ZNF93, IGKV1-5, PRKD2, UNKL, PITX3, GPR107, SIGLEC6,
LARP1, PDIA2, SLC2A11, KSR1, KCNK2, P2RX6, ZC3H3, UBE3C, KLF3-AS1, NLGN3, GOLGB1, LIMK2, PRRC2A, KLF17P1, WNT16, GTPBP1, RAP1GDS1, ARHGEF15, LRRFIP1, CAMKV, ERICH1, EDA, ALPG, HDLBP, SPEF1,
FLCN, ACKR2, CD38, PJA1, ZNF76, H2BC5, RRN3, DNMT3L, KRT85, ADAM11, LOC729164, LARP7, CACNA1I, SDHAP1, PLEKHA6, TPM4, NECTIN2, IRF3, FGF23, SMARCA5, CEP250, CDKN2B, ITGB3, HMGCR, NRAS,
FAM120A, NXF2, GBF1, SLC28A1, ANKRD11, MRPL41, HTRA1, PLA2G2E, POLQ, CRTC1, AVPR1A, OGA, RMC1, EPHA3, HOXC13, TRIM31, DLG1, CBLB, PHLDA3, PDGFA, BTN2A1, KCNQ4, FAM120C, TUBB4A, RPL10,
ZNF787, BOK, NPFFR1, SNCB, ABCG4, PLP2, BCL2L11, STAM, ZNF550, SQSTM1, CASP10, GATAD2A, MED16, LHX2, HAND2, COPE, CRX, SCAMP4, LIN7A, MYL12B, ADD1, CHN1, ERN1, HLA-B, OPRPN,
IGKC, MBTPS1, CYTIP, HSD17B7, TRIM62, HSPA8, PLEKHA8P1, TNK2, PGLYRP1, ZNF358, VAMP5, PLCH2, MEAK7, BSDC1, ADPRH, MAPRE3, ITM2B, SCRT1, DRD4, PACC1, FKBP6, BMP3, DDIT4, QRSL1, NNAT,
CRHR2, JUNB, TOM1L2, JAK3, IDUA, VGLL1, SUN2, ZNF768, OSGIN1, STYXL1, NELFA, CEACAM4, RAB31, C12orf43, RSPH6A, FAM153A, RGS6, TLE5, SUSD6, KLK14, DNM2, ZNF117, SPG11, TRIB2, CAMK1G,
SHMT1, STK38, ZZEF1, CASKIN2, RASAL2, TNNI3K, DNAJB2, CSNK1D, FAM182B, POFUT2, MAP1S, ASB4, MAP2K4, MYBL1, IL36G, STAM2, SP2, C22orf31, TYMP, CRYGA, SH3GLB1, IQCK, SCFD1, CYP2D6, AQP9

Down-regulated or lower (300):
FBXO5, ENOPH1, ZNF668, CDH9, SPO11, RANBP1, MRPS12, RPL23A, RANGRF, NR6A1, H2BC17, TSBP1, IRX4, MCF2L2, TRMT112, CDCA3, FLT3LG, SLC25A31, LEP, EPB41L2, AGBL5, RBBP5, SMC2, ZNF835, CENPI,
RAVER2, FOXL1, RND2, USE1, ADCY10, RRS1, TSPAN4, NUP93, RAD51D, COMMD4, RFWD3, CHAF1A, AKIRIN2-AS1, PDPR, IFNA5, MMP27, SLC2A2, MAGEB1, POLR2K, SLC6A2, PLGRKT, NRF1, CLNS1A, NFYB, PRPS1L1,
MTRR, TEDC2, LINC00652, MAGEC2, AP3M2, RPS27, CELSR3, G3BP2, CDC45, FANCA, E2F1, TXNRD1, ADRA1B, NSUN7, APPL1, SP100, ANKRD7, RPS6, COL1A1, POLR2I, MRPS14, RFC5, LINC00837, CYLC1, ELK4,
NCAPH, ATP5MC3, USP49, LINS1, SUV39H1, CELA3A, ZNF696, MAP3K14, MSL1, HJURP, RAD51, NCKIPSD, EXOSC2, RPL7A, ZNF3, RPLP0, SEPTIN4, TIAM1, ANP32CP, SNX17, SOX11, ADRB1, AKAP3, PCNA, ADPGK,
SH3TC2, TMEM97, CDC25C, ORAI2, UBR7, SF3A3, UPF3A, MINDY3, ZNF214, CXXC4, OR1A2, NEK7, SCLY, DCTN5, RPL12, RRH, TAS2R7, SRSF2, PISD, DUS2, ATP6V0A2, SMARCB1, MTMR7, GPX1, DICER1,
CAMKK2, ZIM2, RPS2, ACAP2, SETMAR, RPS12, PTTG3P, TRMU, DHFR, TSN, EIF5B, EEF1A1, TROAP, EDN1, SYCE1L, ASCL2, METTL17, MTR, HEMK2, TAF6L, POSTN, IGHG1, H3C1, ZW10, PROS1,
ALDH8A1, C13ORF41, PIDD1, PLCB2, WDCP, SLC15A1, LOC100128640, CBFB, COG2, BLOC1S1, MRPS16, KCNK7, DET1, CHMP2B, SYT13, TYW1, TMEM121, RPL41, UBASH3A, RPA2, FHL2, ISG20L2, SLC45A2, TXNRD2, KIF2C,
RPS18, CDC14A, KLHL22, TYMS, MORC1, RCE1, DGKE, NKIRAS2, RCAN3, INVS, FXN, TIPIN, CTAGE1, CALM2, POLR2L, CENPA, ZNF23, CAPZA2, FANCI, KIF22, PTTG1, IFNA10, IPO9, PKMYT1, NEDD8,
TIMM8A, TTC33, NDUFS8, CLEC4E, LBR, RPS10, PAPOLB, TXNRD3, SHCBP1L, GEMIN2, MAPKAPK5-AS1, RRP15, ATP8A2, CRELD2, NFYC, HNF1A, LSM2, DCLRE1B, RPL39, ITSN1, UBA3, RPS29, ORC2, SLC25A1, CASP8,
FABP4, PCDH11X, ROR1, LOC100127886, CCDC22, PBRM1, ROM1, GPKOW, TMEM254, MSH4, E2F4, LANCL1, PPP2R5A, SLC17A1, PPM1G, EXTL1, SRRD, CRYZL1, ANAPC13, ZNHIT1, TGFBRAP1, PRKCA, FBXO42, RPS23, LSM1,
COPS7B, STIL, RPA1, RPS24, H2AC16, IKZF1, RFC4, MYO1A, C8ORF60, HMGB1, CENPS, LYPLA1, RPS2P45, ACP1, SNF8, ITGAE, H2BC13, KDM4B, SLC35B1, YY2, OR2F2, POMT1, WRAP73, MYO7B, COQ7,
XYLB, TIMM23, ARMC8, ERI3, CRADD, ZFYVE21, NUDT1, STK16, MTMR4, UBE4B, NACA2, NME1, PMVK, KCNK13, PRO2012, CAD, RPL37, ARIH2, PLAAT2, PHF7, METTL4, ACRV1, KIAA1549L, PTTG2, AKR1C4
